Ouabain (Octahydrate)_CHP-212
Homo sapiens, Harmonizome dataset Tahoe Therapeutics Tahoe 100M Perturbation Atlas

Ouabain (Octahydrate) perturbation in CHP-212 cell line (Tahoe Therapeutics)

Set type: drug perturbation
Association: gene-drug perturbation associations by differential expression of gene following drug perturbation
Measurement: gene expression by RNA-seq

Increased expression (100):
- DDX1 (DEAD-box helicase 1)
- DSCAM (DS cell adhesion molecule)
- HSP90AB1 (heat shock protein 90 alpha family class B member 1)
- HSP90AA1 (heat shock protein 90 alpha family class A member 1)
- PTMA (prothymosin alpha)
- LUC7L3 (LUC7 like 3 pre-mRNA splicing factor)
- HSPH1 (heat shock protein family H (Hsp110) member 1)
- PRRC2C (proline rich coiled-coil 2C)
- WAC (WW domain containing adaptor with coiled-coil)
- TOP2A (DNA topoisomerase II alpha)
- VIM (vimentin)
- CENPF (centromere protein F)
- CLTC (clathrin heavy chain)
- ASH1L (ASH1 like histone lysine methyltransferase)
- MED13 (mediator complex subunit 13)
- PICALM (phosphatidylinositol binding clathrin assembly protein)
- HNRNPU (heterogeneous nuclear ribonucleoprotein U)
- GOLGA4 (golgin A4)
- ARID4B (AT-rich interaction domain 4B)
- GAPDH (glyceraldehyde-3-phosphate dehydrogenase)
- ZFAND3 (zinc finger AN1-type containing 3)
- LCORL (ligand dependent nuclear receptor corepressor like)
- SQSTM1 (sequestosome 1)
- TNKS (tankyrase)
- SPAG9 (sperm associated antigen 9)
- TOP1 (DNA topoisomerase I)
- GNAS (GNAS complex locus)
- PABPC1 (poly(A) binding protein cytoplasmic 1)
- COL1A1 (collagen type I alpha 1 chain)
- PKM (pyruvate kinase M1/2)
- APP (amyloid beta precursor protein)
- LPIN1 (lipin 1)
- RBPJ (recombination signal binding protein for immunoglobulin kappa J region)
- BIRC6 (baculoviral IAP repeat containing 6)
- NFAT5 (nuclear factor of activated T cells 5)
- CHD1 (chromodomain helicase DNA binding protein 1)
- MAP1B (microtubule associated protein 1B)
- KDM6A (lysine demethylase 6A)
- MAP3K1 (mitogen-activated protein kinase kinase kinase 1)
- CDC27 (cell division cycle 27)
- EIF1 (eukaryotic translation initiation factor 1)
- CNOT1 (CCR4-NOT transcription complex subunit 1)
- NFKB1 (nuclear factor kappa B subunit 1)
- DHX9 (DExH-box helicase 9)
- RB1CC1 (RB1 inducible coiled-coil 1)
- PTK2 (protein tyrosine kinase 2)
- ACSL3 (acyl-CoA synthetase long chain family member 3)
- CCNL1 (cyclin L1)
- RPS6KA3 (ribosomal protein S6 kinase A3)
- RSRC2 (arginine and serine rich coiled-coil 2)
- ENAH (ENAH actin regulator)
- NAP1L1 (nucleosome assembly protein 1 like 1)
- CTDSPL2 (CTD small phosphatase like 2)
- EIF3A (eukaryotic translation initiation factor 3 subunit A)
- PUM2 (pumilio RNA binding family member 2)
- AFF4 (ALF transcription elongation factor 4)
- PNISR (PNN interacting serine and arginine rich protein)
- DYRK1A (dual specificity tyrosine phosphorylation regulated kinase 1A)
- OGA (O-GlcNAcase)
- ARHGEF12 (Rho guanine nucleotide exchange factor 12)
- MATR3 (matrin 3)
- QKI (QKI, KH domain containing RNA binding)
- NUP58 (nucleoporin 58)
- MSMO1 (methylsterol monooxygenase 1)
- NUP153 (nucleoporin 153)
- CAMSAP2 (calmodulin regulated spectrin associated protein family member 2)
- SREBF2 (sterol regulatory element binding transcription factor 2)
- SETD5 (SET domain containing 5)
- SMG7 (SMG7 nonsense mediated mRNA decay factor)
- GATAD2B (GATA zinc finger domain containing 2B)
- DHX15 (DEAH-box helicase 15)
- KDM3A (lysine demethylase 3A)
- ZNF654 (zinc finger protein 654)
- CSDE1 (cold shock domain containing E1)
- YTHDC1 (YTH N6-methyladenosine RNA binding protein C1)
- USP36 (ubiquitin specific peptidase 36)
- KPNB1 (karyopherin subunit beta 1)
- KDM2A (lysine demethylase 2A)
- FXR1 (FMR1 autosomal homolog 1)
- CYLD (CYLD lysine 63 deubiquitinase)
- HELZ (helicase with zinc finger)
- NPEPPS (aminopeptidase puromycin sensitive)
- PHIP (PHIP subunit of CUL4-Ring ligase complex)
- RFX7 (regulatory factor X7)
- MAP3K2 (mitogen-activated protein kinase kinase kinase 2)
- PRPF40A (pre-mRNA processing factor 40A)
- TCERG1 (transcription elongation regulator 1)
- PAPOLA (poly(A) polymerase alpha)
- SMCHD1 (structural maintenance of chromosomes flexible hinge domain containing 1)
- PPP3R1 (protein phosphatase 3 regulatory subunit B, alpha)
- HIF1A (hypoxia inducible factor 1 subunit alpha)
- HNRNPDL (heterogeneous nuclear ribonucleoprotein D like)
- GLG1 (golgi glycoprotein 1)
- TAF1D (TATA-box binding protein associated factor, RNA polymerase I subunit D)
- SUCO (SUN domain containing ossification factor)
- UBA6 (ubiquitin like modifier activating enzyme 6)
- B2M (beta-2-microglobulin)
- SSBP2 (single stranded DNA binding protein 2)
- MEMO1 (mediator of cell motility 1)
- KIF5B (kinesin family member 5B)

Decreased expression (100):
- VCL (vinculin)
- LSAMP (limbic system associated membrane protein)
- PTPRD (protein tyrosine phosphatase receptor type D)
- NRG1 (neuregulin 1)
- NALF1 (NALCN channel auxiliary factor 1)
- GBE1 (1,4-alpha-glucan branching enzyme 1)
- EXT1 (exostosin glycosyltransferase 1)
- RBMS3 (RNA binding motif single stranded interacting protein 3)
- LINGO2 (leucine rich repeat and Ig domain containing 2)
- SMYD3 (SET and MYND domain containing 3)
- ANTXR1 (ANTXR cell adhesion molecule 1)
- THSD4 (thrombospondin type 1 domain containing 4)
- TRIB2 (tribbles pseudokinase 2)
- NPAS2 (neuronal PAS domain protein 2)
- MAPK10 (mitogen-activated protein kinase 10)
- BCAS3 (BCAS3 microtubule associated cell migration factor)
- AKAP12 (A-kinase anchoring protein 12)
- FMN1 (formin 1)
- RAD51B (RAD51 paralog B)
- RPTOR (regulatory associated protein of MTOR complex 1)
- TPM1 (tropomyosin 1)
- NREP (neuronal regeneration related protein)
- CDH10 (cadherin 10)
- ZSWIM6 (zinc finger SWIM-type containing 6)
- RNF213 (ring finger protein 213)
- FRMD4A (FERM domain containing 4A)
- PLAT (plasminogen activator, tissue type)
- ST6GALNAC3 (ST6 N-acetylgalactosaminide alpha-2,6-sialyltransferase 3)
- VMP1 (vacuole membrane protein 1)
- CPED1 (cadherin like and PC-esterase domain containing 1)
- AGAP1 (ArfGAP with GTPase domain, ankyrin repeat and PH domain 1)
- IMMP2L (inner mitochondrial membrane peptidase subunit 2)
- PDE4D (phosphodiesterase 4D)
- MYO1E (myosin IE)
- DIAPH2 (diaphanous related formin 2)
- FNDC3A (fibronectin type III domain containing 3A)
- ZBTB20 (zinc finger and BTB domain containing 20)
- RNF150 (ring finger protein 150)
- PITPNC1 (phosphatidylinositol transfer protein cytoplasmic 1)
- TLE4 (TLE family member 4, transcriptional corepressor)
- PTPRM (protein tyrosine phosphatase receptor type M)
- STK38L (serine/threonine kinase 38 like)
- SYT1 (synaptotagmin 1)
- PBX1 (PBX homeobox 1)
- MCL1 (MCL1 apoptosis regulator, BCL2 family member)
- AEBP2 (AE binding protein 2)
- LRBA (LPS responsive beige-like anchor protein)
- CALD1 (caldesmon 1)
- PCBP3 (poly(rC) binding protein 3)
- GSE1 (Gse1 coiled-coil protein)
- MSI2 (musashi RNA binding protein 2)
- CTNND1 (catenin delta 1)
- LIMCH1 (LIM and calponin homology domains 1)
- IGF1R (insulin like growth factor 1 receptor)
- UNC5C (unc-5 netrin receptor C)
- PSD3 (pleckstrin and Sec7 domain containing 3)
- ANK2 (ankyrin 2)
- LGR5 (leucine rich repeat containing G protein-coupled receptor 5)
- LRFN5 (leucine rich repeat and fibronectin type III domain containing 5)
- EXOC4 (exocyst complex component 4)
- DACH2 (dachshund family transcription factor 2)
- KDM4C (lysine demethylase 4C)
- PDLIM5 (PDZ and LIM domain 5)
- MAML2 (mastermind like transcriptional coactivator 2)
- ASPH (aspartate beta-hydroxylase)
- ROBO1 (roundabout guidance receptor 1)
- HSPA5 (heat shock protein family A (Hsp70) member 5)
- NCAM2 (neural cell adhesion molecule 2)
- GREM2 (gremlin 2, DAN family BMP antagonist)
- KIAA1217 (KIAA1217)
- ADGRB3 (adhesion G protein-coupled receptor B3)
- FAM107B (family with sequence similarity 107 member B)
- ZCCHC7 (zinc finger CCHC-type containing 7)
- CNTN4 (contactin 4)
- DTNA (dystrobrevin alpha)
- TIMP2 (TIMP metallopeptidase inhibitor 2)
- KLHL13 (kelch like family member 13)
- TPM4 (tropomyosin 4)
- PRKG1 (protein kinase cGMP-dependent 1)
- FERMT2 (FERM domain containing kindlin 2)
- MYH9 (myosin heavy chain 9)
- COL4A6 (collagen type IV alpha 6 chain)
- GPC6 (glypican 6)
- LPP (LIM domain containing preferred translocation partner in lipoma)
- EFNA5 (ephrin A5)
- STAT3 (signal transducer and activator of transcription 3)
- GMDS (GDP-mannose 4,6-dehydratase)
- PLCB1 (phospholipase C beta 1)
- ZNF804A (zinc finger protein 804A)
- ACTG1 (actin gamma 1)
- HSP90B1 (heat shock protein 90 beta family member 1)
- TENM4 (teneurin transmembrane protein 4)
- SIK2 (salt inducible kinase 2)
- SEPTIN9 (septin 9)
- TAS2R14 (taste 2 receptor member 14)
- PRKCA (protein kinase C alpha)
- P4HB (prolyl 4-hydroxylase subunit beta)
- ERRFI1 (ERBB receptor feedback inhibitor 1)
- ATRNL1 (attractin like 1)
- FNDC3B (fibronectin type III domain containing 3B)
